Organism: Homo sapiens
Source: Enrichr library LINCS L1000 Chem Pert
Set type: genes differentially expressed after treatment with a drug or compound
Resource: https://clue.io/

Up-regulated or higher (17):
ADRA2A, NR0B2, BLNK, DLK2, GPATCH8, KNL1, TOX4, ZNF862, NR0B1, CEACAM1, DICER1, CTRB2, ZNF83, PLXNB1, SLC25A46, AURKA, ZNF821

Down-regulated or lower (11):
AKAP13, ALB, CLEC7A, CSGALNACT2, GNPAT, HUS1, ISG20L2, KIF18B, LRRC14, PNMA2, PPIC

Gene list: CPC020 A375 6H-azathioprine-10.0
